Organism: Homo sapiens
Source: Enrichr library LINCS L1000 Chem Pert
Set type: genes differentially expressed after treatment with a drug or compound
Resource: https://clue.io/

Up-regulated or higher (47):
DOCK6, CALU, FAM149B1, DICER1, GHITM, NREP, BCL7A, NPHS2, UBQLN2, ATG12, APBB2, BSPRY, HEMK1, PTK2B, AMZ2, DNAJC9, HSP90B1, DTL, GOLGB1, AURKA, P2RY14, NOX4, HADHA, ELF5, MELK,
CEP104, ARHGAP22, CYP3A43, STX1A, ARHGAP19, IGHM, ZXDB, CCL25, ABCA5, CD44, KLHL21, CEACAM21, ASS1, ZNF586, PHGDH, ANGPTL2, MRPL24, ARL4C, BACE1, AASS, HNF4G, RBCK1

Down-regulated or lower (29):
ARMC6, CD63, TNFRSF25, DBI, CYSLTR1, ADCY9, CD163, ATF6, LSR, MAPKBP1, TRAM2, DYNC1LI2, ARID5B, LST1, BPIFA1, STAT5B, KDELR2, FGF14, ALDH9A1, BIRC3, CHIC2, DNASE1, SPRED2, IDUA, COPS7B,
BCL6, IGHM, SYNRG, ALDOA

Gene set: CPC006 RMUGS 6H-auranofin-10.0
